# CPC006 HT115 6H-ag14361-25.0

Organism: Homo sapiens
Source: Enrichr library LINCS L1000 Chem Pert
Set type: genes differentially expressed after treatment with a drug or compound
Resource: https://clue.io/

Up-regulated or higher (79):
LGR4, ASPH, TBC1D13, P2RY13, KNL1, POLB, BHLHE40, PLEKHH3, BTBD7, IFNA14, EVI5, ID4, PTPRC, DPT, KLHL27, SMC3, CLU, ATP2B3, RADX, AMDHD2, ATRX, AKR1B1, SYNRG, IGFALS, JPT2,
MEAK7, MIA2, KLHL20, ALPK1, MPP3, MEST, CARMIL1, HAUS7, TCF12, IGHM, WFDC8, API5, WASHC3, HUS1, NOSIP, PRKX, DDX31, KIAA0894, ITGB5, HTR3A, ABI2, DTX2, ESF1, LAPTM5, ARHGAP28,
TBX10, MTCL1, KIF3B, CSNK1A1, JMJD7, ABCC5, HNRNPA3, CCL17, GPR85, ENSA, ART3, KNOP1, DNPH1, NTRK2, SOS2, C1orf56, LEPR, HUNK, PDE4DIP, ETAA1, CNOT7, DDB1, HTR2C, MOG, BNIP3,
CDKL3, CENPS, JUN, NPRL3

Down-regulated or lower (70):
- AGK (acylglycerol kinase)
- AKT3 (AKT serine/threonine kinase 3)
- ALDH18A1 (aldehyde dehydrogenase 18 family member A1)
- ANKRD36BP2 (ankyrin repeat domain 36B pseudogene 2)
- AP1M2 (adaptor related protein complex 1 subunit mu 2)
- AP2S1 (adaptor related protein complex 2 subunit sigma 1)
- AQP1 (aquaporin 1 (Colton blood group))
- ARHGEF3 (Rho guanine nucleotide exchange factor 3)
- ASB1 (ankyrin repeat and SOCS box containing 1)
- AURKA (aurora kinase A)
- BCKDK (branched chain keto acid dehydrogenase kinase)
- BICD2 (BICD cargo adaptor 2)
- BSPRY (B-box and SPRY domain containing)
- C3 (complement C3)
- C6orf62 (chromosome 6 open reading frame 62)
- CAT (catalase)
- CD47 (CD47 molecule)
- CD7 (CD7 molecule)
- CEP112 (centrosomal protein 112)
- CEP85 (centrosomal protein 85)
- CHD3 (chromodomain helicase DNA binding protein 3)
- CNDP2 (carnosine dipeptidase 2)
- COL6A2 (collagen type VI alpha 2 chain)
- CSRP1 (cysteine and glycine rich protein 1)
- CUL9 (cullin 9)
- DAXX (death domain associated protein)
- DHRS2 (dehydrogenase/reductase 2)
- DNAH3 (dynein axonemal heavy chain 3)
- DNAJC4 (DnaJ heat shock protein family (Hsp40) member C4)
- DSG2 (desmoglein 2)
- DSP (desmoplakin)
- DUS2 (dihydrouridine synthase 2)
- EBLN2 (endogenous Bornavirus like nucleoprotein 2)
- EHD1 (EH domain containing 1)
- EIF1AX (eukaryotic translation initiation factor 1A X-linked)
- ELK4 (ETS transcription factor ELK4)
- EML3 (EMAP like 3)
- FAM106A (family with sequence similarity 106 member A)
- FLOT1 (flotillin 1)
- GCFC2 (GC-rich sequence DNA-binding factor 2)
- GNAS (GNAS complex locus)
- GNL3L (G protein nucleolar 3 like)
- GOLGB1 (golgin B1)
- GTF2E2 (general transcription factor IIE subunit 2)
- HIKESHI (heat shock protein nuclear import factor hikeshi)
- HLF (HLF transcription factor, PAR bZIP family member)
- HLTF (helicase like transcription factor)
- HS3ST1 (heparan sulfate-glucosamine 3-sulfotransferase 1)
- HSP90AB1 (heat shock protein 90 alpha family class B member 1)
- HSPH1 (heat shock protein family H (Hsp110) member 1)
- ICAM3 (intercellular adhesion molecule 3)
- IL6 (interleukin 6)
- KLHL21 (kelch like family member 21)
- KXD1 (KxDL motif containing 1)
- MELK (maternal embryonic leucine zipper kinase)
- NAXD (NAD(P)HX dehydratase)
- NTRK2 (neurotrophic receptor tyrosine kinase 2)
- OXCT1 (3-oxoacid CoA-transferase 1)
- PCM1 (pericentriolar material 1)
- PHKB (phosphorylase kinase regulatory subunit beta)
- PLXNA1 (plexin A1)
- PTK2B (protein tyrosine kinase 2 beta)
- PUM2 (pumilio RNA binding family member 2)
- RFC2 (replication factor C subunit 2)
- RPL18 (ribosomal protein L18)
- SESN1 (sestrin 1)
- SGCB (sarcoglycan beta)
- SMAD3 (SMAD family member 3)
- STAT5B (signal transducer and activator of transcription 5B)
- YWHAE (tyrosine 3-monooxygenase/tryptophan 5-monooxygenase activation protein epsilon)
